Organism: Homo sapiens
Source: Enrichr library LINCS L1000 Chem Pert
Set type: genes differentially expressed after treatment with a drug or compound
Resource: https://clue.io/

Up-regulated or higher (109):
IQSEC3, PPIE, HNRNPA3, PPP1CA, NR4A3, HOXB8, FOXG1, CEP76, LMX1B, ETAA1, ILF2, SFRP1, GCLC, MACROH2A1, HUS1, ABCA4, DNMT1, ARHGAP19, MAP7, CREBL2, TBC1D1, KCNK5, ECPAS, LDAH, ZKSCAN5,
ADH5, CCL5, DKFZP434A062, NEMP1, ATP2B3, CHAC1, HUNK, BCL10, TOX4, PPIC, MARS1, HAVCR1, ARID4A, IMPG1, NOTCH2, PRPF18, EIF3M, ITGA2B, DLEC1, PTPN13, PATJ, ESYT1, MEST, ABCA5, CCL18,
ATP6V0A4, PPID, NOS2, ADSL, NALF2, XBP1, COX7C, CDH3, ABHD2, CPD, DTNA, KCNMA1, DNAJC12, CALU, IL12A, UBE3C, PTPN22, LRPAP1, AKAP13, ARL6IP1, BMAL1, MIS18A, TERF1, ATXN10, NOS3,
LSM14A, NR3C1, MPZL1, FPGS, NR0B1, DOCK6, YRDC, SPSB3, NOX4, IQCH, NSUN6, FSD1, REEP5, FBXO9, DBH, ZNF10, TCP10L, PHKA1, JUN, PPIB, DDX27, COL4A3, NR0B2, DNAL4, FBXO7,
PRKCI, BMP7, ZFAND5, KAT8, CPA2, AASS, CTBP2, GYG2, AP3D1

Down-regulated or lower (67):
GAL, WSB1, GHRHR, PREPL, ADAMTS7, MAN2B1, DNAJC22, ACOT9, KLF3-AS1, AJAP1, MTERF3, ARHGAP25, TGFBR2, SLC25A16, CALU, CCNL2, SMARCA4, FRMD8, ARHGAP35, TIMELESS, GAR1, AP2S1, PLP1, ZNF862, TJP1,
KCNS3, EEF1D, CASP10, AP3S2, ALDOA, C6orf62, ACKR4, FERMT2, CCP110, SERPINA6, BAG3, CLEC1B, ZYX, GP9, CRB1, RAB11FIP2, APC, JMJD7, KDM3A, GNAS, MYOZ1, CPNE6, OXCT1, PLEKHH3, ZSCAN2,
FH, GABRP, NOL7, CDH2, PLS3, BAD, DUSP7, ZSCAN12, ZPBP, ASGR2, ACO2, CCR3, CEP135, ADA, HAB1, PNOC, EPB41L1

Set: CPC006 SKM1 6H-BRD-K26664453-10.0
